Set: Larotrectinib_NCI-H23
Species: Homo sapiens
Database: Harmonizome dataset Tahoe Therapeutics Tahoe 100M Perturbation Atlas
Description: Larotrectinib perturbation in NCI-H23 cell line (Tahoe Therapeutics)
Set type: drug perturbation
Association: gene-drug perturbation associations by differential expression of gene following drug perturbation
Measurement: gene expression by RNA-seq

Increased expression (100):
AKAP12, GRAMD1B, TXNRD1, STAT1, IGF2, SEMA3C, SLC2A3, NFAT5, EGR1, ELL2, MMP12, KLF7, KPNA4, EIF2AK2, MKI67, HIVEP2, ERO1A, CDK17, STC1, ADAR, RICTOR, IL6ST, SNAP25, REL, ZC3HAV1,
ITGA2, PNPT1, HERC4, PDE4B, SRGAP1, CLIP1, PARP14, SRRM2, STAT3, BIRC2, DST, SIN3A, SNX9, PHLDA1, DCBLD2, ZNFX1, VMP1, ARID1A, CHD1, EEF1A1, SENP6, YWHAZ, KLF6, DSPP, PTPN12,
TFPI, JMJD1C, LATS2, NR4A3, GOLGB1, PLSCR1, TCF12, RIGI, WDR43, CDCP1, OLR1, BCAR3, MAP7, TMEM41B, BICD1, ATP2B1, RPRD2, SINHCAF, IFI6, IFIH1, SUPT16H, ETV6, CREB1, BMAL2, XPO1,
RNF145, BHLHE40, RASAL2, YES1, THADA, BMP5, TNPO3, SCFD2, MAP3K20, GPBP1L1, TNFAIP3, CTTNBP2NL, SPPL3, BIRC3, CPNE8, ATXN7, PMP22, ZFAND3, PAICS, BRAF, PTPN11, MSN, PTP4A2, PHF3, TRIO

Decreased expression (100):
- GAPDH (glyceraldehyde-3-phosphate dehydrogenase)
- MCL1 (MCL1 apoptosis regulator, BCL2 family member)
- HNRNPA2B1 (heterogeneous nuclear ribonucleoprotein A2/B1)
- HSP90AB1 (heat shock protein 90 alpha family class B member 1)
- PRELID2 (PRELI domain containing 2)
- RAD51B (RAD51 paralog B)
- IMMP2L (inner mitochondrial membrane peptidase subunit 2)
- TMSB10 (thymosin beta 10)
- UBC (ubiquitin C)
- EIF4A1 (eukaryotic translation initiation factor 4A1)
- AGAP1 (ArfGAP with GTPase domain, ankyrin repeat and PH domain 1)
- YBX3 (Y-box binding protein 3)
- PTMA (prothymosin alpha)
- RPS27A (ribosomal protein S27a)
- ACTG1 (actin gamma 1)
- RPS3 (ribosomal protein S3)
- TPT1 (tumor protein, translationally-controlled 1)
- ITPR2 (inositol 1,4,5-trisphosphate receptor type 2)
- AEBP2 (AE binding protein 2)
- RPL26 (ribosomal protein L26)
- VIM (vimentin)
- RPL37A (ribosomal protein L37a)
- RPL23 (ribosomal protein L23)
- TFPI2 (tissue factor pathway inhibitor 2)
- NAP1L1 (nucleosome assembly protein 1 like 1)
- RPS21 (ribosomal protein S21)
- ZCCHC7 (zinc finger CCHC-type containing 7)
- NPM1 (nucleophosmin 1)
- RPS12 (ribosomal protein S12)
- MDGA2 (MAM domain containing glycosylphosphatidylinositol anchor 2)
- RPS8 (ribosomal protein S8)
- SDK1 (sidekick cell adhesion molecule 1)
- RYR3 (ryanodine receptor 3)
- MT2A (metallothionein 2A)
- CAMTA1 (calmodulin binding transcription activator 1)
- RPS24 (ribosomal protein S24)
- YWHAB (tyrosine 3-monooxygenase/tryptophan 5-monooxygenase activation protein beta)
- DDX5 (DEAD-box helicase 5)
- RPL12 (ribosomal protein L12)
- RRM2 (ribonucleotide reductase regulatory subunit M2)
- HNRNPH1 (heterogeneous nuclear ribonucleoprotein H1)
- VCP (valosin containing protein)
- WWOX (WW domain containing oxidoreductase)
- PRH1 (proline rich protein HaeIII subfamily 1)
- ATXN1 (ataxin 1)
- OGA (O-GlcNAcase)
- PABPC1 (poly(A) binding protein cytoplasmic 1)
- RPL31 (ribosomal protein L31)
- KDM4B (lysine demethylase 4B)
- RPL9 (ribosomal protein L9)
- SPDYA (speedy/RINGO cell cycle regulator family member A)
- HDAC4 (histone deacetylase 4)
- HSPA5 (heat shock protein family A (Hsp70) member 5)
- PCBP2 (poly(rC) binding protein 2)
- STYK1 (STY kinase 1)
- SHANK2 (SH3 and multiple ankyrin repeat domains 2)
- ASAP1 (ArfGAP with SH3 domain, ankyrin repeat and PH domain 1)
- HSP90B1 (heat shock protein 90 beta family member 1)
- UBR5 (ubiquitin protein ligase E3 component n-recognin 5)
- RPL34 (ribosomal protein L34)
- ZNF638 (zinc finger protein 638)
- RPLP1 (ribosomal protein lateral stalk subunit P1)
- AFF3 (ALF transcription elongation factor 3)
- FUS (FUS DNA/RNA binding protein)
- RPS15 (ribosomal protein S15)
- RPL37 (ribosomal protein L37)
- WNT2B (Wnt family member 2B)
- MYL12B (myosin light chain 12B)
- MTHFD1L (methylenetetrahydrofolate dehydrogenase (NADP+ dependent) 1 like)
- RPS19 (ribosomal protein S19)
- WDPCP (WD repeat containing planar cell polarity effector)
- INTS6 (integrator complex subunit 6)
- EXT1 (exostosin glycosyltransferase 1)
- AHNAK (AHNAK nucleoprotein)
- BRWD1 (bromodomain and WD repeat domain containing 1)
- GBE1 (1,4-alpha-glucan branching enzyme 1)
- NEK10 (NIMA related kinase 10)
- SEPTIN7 (septin 7)
- RPL27 (ribosomal protein L27)
- RPL5 (ribosomal protein L5)
- RPLP2 (ribosomal protein lateral stalk subunit P2)
- RPS10 (ribosomal protein S10)
- RSF1 (remodeling and spacing factor 1)
- RPS4X (ribosomal protein S4 X-linked)
- SAMD4A (sterile alpha motif domain containing 4A)
- RPS29 (ribosomal protein S29)
- DIAPH2 (diaphanous related formin 2)
- TPM2 (tropomyosin 2)
- SMC4 (structural maintenance of chromosomes 4)
- SET (SET nuclear proto-oncogene)
- RPL11 (ribosomal protein L11)
- POTEF (POTE ankyrin domain family member F)
- PKM (pyruvate kinase M1/2)
- POLR2A (RNA polymerase II subunit A)
- RYK (receptor like tyrosine kinase)
- ATP11A (ATPase phospholipid transporting 11A)
- ENO1 (enolase 1)
- DENND1A (DENN domain containing 1A)
- EEF2 (eukaryotic translation elongation factor 2)
- CAPZA1 (capping actin protein of muscle Z-line subunit alpha 1)
